Organism: Homo sapiens
Source: Harmonizome dataset LINCS L1000 CMAP Signatures of Differentially Expressed Genes for Small Molecules
Set type: small molecule perturbation
Association: gene-small molecule associations by differential expression of gene following small molecule perturbation
Measurement: gene expression by L1000 assay

Increased expression (26):
IGFBP7, MBNL2, GLUL, HBP1, FLRT2, SPTSSA, MAN2A1, CCNG2, CDK19, SFRP1, VAV3, FGG, CEBPD, ZBTB18, DPP4, ST6GAL1, TNC, ERBB3, RPS4Y1, TPST2, FN1, LHX2, CDKN1B, OPN3, STOM,
POLG2

Decreased expression (29):
1060P11.3, ADM, AK4, ALOX5AP, ATF5, CHST15, DDIT4, DNAJB1, EFNB2, EIF5A, FHL1, FOSL1, GRIA2, HSPA8, KLK10, KRT14, KRT17, KRT6B, LIMCH1, LTF, NOP56, PNP, PPIF, S100P, SFN,
SLPI, TLCD3A, TNNC1, XIST

Gene list: BRD-A18328003_GDC-0980_BT20_3_h_0.04_um
